Organism: Homo sapiens
Source: Enrichr library LINCS L1000 Chem Pert
Set type: genes differentially expressed after treatment with a drug or compound
Resource: https://clue.io/

Up-regulated or higher (23):
- BAG3 (BAG cochaperone 3)
- CDH1 (cadherin 1)
- DLK1 (delta like non-canonical Notch ligand 1)
- DNAJB1 (DnaJ heat shock protein family (Hsp40) member B1)
- FAS (Fas cell surface death receptor)
- GREB1 (growth regulating estrogen receptor binding 1)
- HERPUD1 (homocysteine inducible ER protein with ubiquitin like domain 1)
- HSPA1A (heat shock protein family A (Hsp70) member 1A)
- HSPA6 (heat shock protein family A (Hsp70) member 6)
- IGKC (immunoglobulin kappa constant)
- IGKV1-5 (immunoglobulin kappa variable 1-5)
- IGKV4-1 (immunoglobulin kappa variable 4-1)
- IGLJ3 (immunoglobulin lambda joining 3)
- JCHAIN (joining chain of multimeric IgA and IgM)
- JUN (Jun proto-oncogene, AP-1 transcription factor subunit)
- LDLR (low density lipoprotein receptor)
- LUM (lumican)
- MSX1 (msh homeobox 1)
- MTDH (metadherin)
- PLIN2 (perilipin 2)
- PPP1R15A (protein phosphatase 1 regulatory subunit 15A)
- TYMP (thymidine phosphorylase)
- WT1 (WT1 transcription factor)

Down-regulated or lower (11):
- SPARC (secreted protein acidic and cysteine rich)
- LOXL2 (lysyl oxidase like 2)
- CLU (clusterin)
- SOX9 (SRY-box transcription factor 9)
- ADIRF (adipogenesis regulatory factor)
- CDKN1B (cyclin dependent kinase inhibitor 1B)
- MMP9 (matrix metallopeptidase 9)
- TNC (tenascin C)
- CEACAM6 (CEA cell adhesion molecule 6)
- TFAP2A (transcription factor AP-2 alpha)
- JAG1 (jagged canonical Notch ligand 1)

Set: LJP006 BT20 3H-geldanamycin-0.04
